# K562 TAK-901 10NM 24H

Organism: Homo sapiens
Source: Enrichr library Sciplex Drug Perturbation Signatures 2025
Set type: genes differentially expressed after treatment with a drug or compound
Resource: https://jaspar.elixir.no/

Up-regulated or higher (497):
ABCC1, ABCC5, ABHD3, ABHD5, ACOX1, ACVR1, AEBP2, AFF1, AFMID, AGAP3, AGO2, AGPAT4, AKIRIN1, ALKBH5, ANGPT1, ANK1, ANKLE2, ANKRD17, ANXA4, AP3D1, APOE, APPBP2, ARHGAP12, ARHGAP18, ARHGAP24,
ARID1A, ARID1B, ARL5A, ARMH3, ASAP1, ASF1B, ASH1L, ASH2L, ASPH, ASPM, ATAD3B, ATG7, ATIC, ATL2, ATM, ATP11B, ATP2B4, ATP5F1B, AUP1, AXIN1, B3GALNT2, B4GALT5, BCAP29, BCAT1, BCL2L13,
BIRC6, BLVRB, BMP2K, BMS1, BRWD1, BSDC1, BTBD7, CAPZB, CARHSP1, CBX3, CCDC6, CCND3, CCNI, CD163L1, CD46, CDC123, CDC14A, CDC42BPA, CDK6, CDYL, CELF1, CEP192, CEP350, CERS6, CFAP70,
CHCHD3, CHST11, CLSPN, CNKSR3, CNOT4, COA1, CPEB4, CPED1, CPPED1, CPQ, CR1L, CRPPA, CSPP1, CUL1, CUX1, CWC27, DARS1, DBT, DCP1A, DENND4A, DENND4C, DENND5A, DENR, DGKD, DHX15,
DHX29, DNAJB6, DNAJC11, DNAJC2, DNAJC6, DNAJC9, DOCK11, DOCK8, DOCK9, DOT1L, DRAM1, DSCAM, EDC3, EDEM3, EIF3J, EIF4B, ELF2, ELOVL6, ENSA, EPB41, EPG5, EPS15, ERBIN, EXOC4, FAM120B,
FAM222B, FANCL, FAXDC2, FCHSD2, FLNC, FNBP1, FNBP4, FOXP1, FRRS1, FUS, FXN, FYCO1, GAK, GALK2, GALNT2, GALNT6, GAPVD1, GARRE1, GATA1, GATAD2A, GCN1, GDA, GDI2, GDNF, GGA1,
GLRX3, GOLM2, GPATCH8, GPBP1, GPBP1L1, GPCPD1, GPHRA, GSE1, GSK3B, GSTP1, GTSF1, H2AC6, H2AZ2, H2BC15, HBA2, HBE1, HBG1, HBG2, HBZ, HECTD4, HELZ, HERC2, HMBOX1, HNRNPD, HSF1,
HYCC1, IGF2BP3, IGF2R, IKZF1, ILRUN, INO80, INTS6, INTS9, IQGAP2, ITCH, ITGAV, KAT6A, KCNH2, KCNK1, KCNQ5, KDM2A, KDM6A, KEL, KHDC4, KIF20B, KLHL15, KLHL8, LARP4B, LEPROT, LETMD1,
LIN28B, LMBR1, LPCAT3, LRBA, LRCH3, LRIF1, LRRC23, LRRC61, LRRFIP2, LRSAM1, LSM4, LUC7L2, LYN, MACF1, MACO1, MACROD1, MACROD2, MAN1A1, MAP2K4, MAP2K7, MAP4K3, MAPKAP1, MARCHF1, MARCHF7, MCCC1,
MED13, MED28, MEF2C, MEIOB, MEIS2, METAP2, MGAT5, MGST3, MICU2, MIGA2, MLXIP, MMS22L, MOB1B, MOGS, MPZL1, MTDH, MTHFD2, MTPN, MYH10, MYL4, MYO16, N4BP2L2, NAA15, NANS, NAP1L4,
NAV1, NBEAL1, NBPF11, NCAPG2, NCOA1, NCOR1, NDUFA5, NEBL, NF1, NFE2L2, NFIA, NFX1, NHLRC3, NLK, NLRP1, NOSTRIN, NSUN6, NUP155, NUP62, NUSAP1, OGA, OSBPL8, OSBPL9, OXCT1, OXNAD1,
OXSR1, P4HB, PAFAH1B1, PCBD2, PCDH9, PDE7A, PDLIM1, PDSS1, PEX6, PHF2, PHF21A, PHIP, PHKB, PHYKPL, PI4KA, PIK3C2A, PIP5K1B, PITRM1, PKM, PKP4, PLEKHA5, PMEPA1, POLA1, POLR2J3, POU2F1,
PPIL2, PPM1B, PPP1R13L, PPP2R2A, PPP6R3, PRAME, PRELID2, PRP4K, PRR14L, PSMB2, PSMB7, PSMD14, PSMD4, PTGER3, PTH2R, PTPRJ, QKI, QPRT, R3HDM1, RAB10, RAB1A, RAB3GAP1, RABGAP1L, RAD23B, RAI14,
RANBP2, RAP1B, RBM20, RBM5, RCC1, RELN, RERE, REV1, RHAG, RHCE, RIPOR3, RNF138, RNF182, RNF216, RNF24, ROBO2, RPAP3, RPL13A, RPL27, RPL31, RPL5, RPLP1, RPS10-NUDT3, RPS17, RPS29,
RPS6KC1, RSRC1, RTN4IP1, SACS, SAMTOR, SBNO1, SCAF1, SCAF8, SCCPDH, SEC24A, SEC31A, SEC62, SEL1L3, SEPTIN9, SETD5, SFT2D2, SFXN1, SGO2, SHTN1, SIL1, SLC25A13, SLC25A17, SLC25A2, SLC25A21, SLC25A37,
SLC25A42, SLC44A5, SLMAP, SMAD2, SMARCC1, SMG7, SMURF2, SND1, SNRPG, SNX1, SOCS4, SORBS1, SOS1, SOX6, SP3, SPATC1L, SPIRE1, SPOPL, SPPL3, SPTBN2, SREBF2, SRFBP1, SRPK2, ST3GAL2, ST3GAL3,
ST8SIA6, STAM, STAU2, STMN1, SUGP2, SYNGR2, TANGO2, TAOK1, TBC1D5, TBCA, TBCE, TCF12, TCF20, TENM1, TET1, TEX2, TFR2, TFRC, THADA, THUMPD2, TLK1, TMBIM6, TMEM135, TMEM165, TMOD3,
TMPO, TNIP1, TNRC6B, TNRC6C, TOMM20, TOP1, TPR, TRIM33, TRIM56, TRIP12, TRPS1, TTBK2, TTC17, TTC21B, TTC28, TUBGCP4, TUSC3, TYK2, UBA52, UBAP2, UBE2D2, UBE2E1, UBE2G1, UBE2H, UBE2Q2,
UBQLN1, UBR3, UNC13D, UPF3B, URI1, UROS, USO1, USP15, USP33, USP47, USP8, USP9X, VCP, VEZT, VIRMA, VPS13D, VPS53, VWA8, VWDE, WAC, WASF2, WDFY3, WDR33, WDR43, WDSUB1,
WIPI1, WNK4, WRN, XRN1, ZBTB35, ZCCHC7, ZDHHC14, ZFAND6, ZFC3H1, ZNF195, ZNF280D, ZNF451, ZNF518B, ZNF586, ZNF609, ZNF638, ZNF644, ZNF652, ZNF654, ZNF789, ZNF800, ZNFX1

Down-regulated or lower (498):
ZNF253, IQGAP1, TAF3, ZFP36L2, NOL9, RPSA, TGFB1, KMT2A, MAZ, RPL28, WWOX, PLCL1, PDE8A, PPP2R5C, STAT3, POLE, HLCS, BZW2, DIAPH1, RHOBTB3, TRPC4AP, CERCAM, DDIT4, MYCBP2, PRDX1,
WDR26, DLK1, PRKCSH, GDF11, KNTC1, SLC7A11, ARHGAP21, USP34, GRID1, CDKAL1, DEK, TMEM181, RPL7A, FAF1, AK1, BRCA1, MAP3K5, GGA3, LRP12, MKI67, SPIDR, ZKSCAN1, METTL16, NAP1L1, NDFIP1,
NCKAP1, MICAL3, SHARPIN, PHB1, RBPJ, HIBADH, MED15, PARN, RFC2, PRKACB, VDAC2, CAPN2, EGLN3, CTSH, CBFA2T3, ZFPM2, TAF15, VCL, SGMS1, TAF1D, ZNF83, P4HA1, HSP90AA1, GAN, SOS2,
AGPAT5, TRIP11, UNKL, XPO5, HM13, BACH2, HIPK2, CFAP161, FHIT, OSBPL6, NAT10, CANX, DSG2, YLPM1, XYLB, SETD2, ARID3B, ARFGEF2, CPT1A, HCFC1, TRAK1, MYO1D, ENOSF1, NR2F6, RNASEH1,
EHMT2, RPAP2, GLMN, SLC2A3, ST6GAL1, SEMA4B, VPS13C, CRKL, PTBP2, RFWD3, CCDC91, RUNX1, STEAP1B, FDPS, CAPN7, KCTD11, TTC3, THEM4, LONP2, BLM, NFAT5, GBE1, TRIM27, HP1BP3, EIF4G1,
MYO3B, HOMER1, RALY, COG5, KIF18B, DHX30, PIBF1, GPHN, UBR4, GART, CREM, ITGB3BP, EXOC6, DAND5, ARHGAP6, ADD1, SPRED2, PHF19, DENND1A, CCDC124, SMAD3, MRPS18B, ZNF367, CAVIN1, KNL1,
POLH, DDX56, RPL15, UBE2G2, AAK1, RPL30, AP2B1, PDXK, SLC12A2, ARL13B, VRK1, DPY19L3, AFG3L2, PFKFB3, EYA3, BLTP3A, GON4L, LRRC8B, CHD8, RC3H1, DDX42, MUSK, DIDO1, GALNT11, NCAPD3,
SEMA3A, EIF4G3, TTLL10, TGOLN2, PTPRA, MTMR3, ACBD6, AHDC1, MAML2, PRKCB, CALU, CD81, KIF21A, CDK19, HSPA5, RDX, ALDH1A2, MRPL13, APRT, TRIM24, YES1, GFOD1, NUCKS1, CCNL2, DDX50,
SETX, HNRNPF, CREBBP, RPS12, CCDC88A, EXPH5, DNAJC5, RCSD1, ETV1, SCG3, ZNF292, POTEF, KCTD3, BTNL9, RCOR1, PRKAR1B, HPRT1, SCFD2, ESCO1, USP37, ANTXR2, XPO6, DCAF16, CLASP2, DNAJC10,
COX10, RBM6, TGFBR3, GABRE, PPP6R2, PIEZO1, CDIN1, UBR1, APLP2, FRYL, PPM1E, UBL4A, CASS4, AKAP8, FLOT1, ATAD5, GHITM, H3-3B, HDGFL2, TAF2, TIMP1, TENT2, ZMPSTE24, MBD5, DLGAP3,
PDIA4, RBM25, FGF13, BCL2L1, AP3B1, SLC20A2, TMEM41A, FBXO34, PHC3, ENO1, UBE2Z, LOC112694756, PTMA, ESF1, LLGL2, PPP2R2D, UBAC1, GNPDA1, EFTUD2, ACSL3, SUPV3L1, RPL27A, POGZ, DCHS2, DLG1,
RAB28, CKB, SELENOI, EZR, PDS5B, LONP1, MRPL41, SRSF3, NOL4L, TTC7B, CTNNA1, SRGN, SLC20A1, MAN2A1, GAPDH, ADGRL1, NRIP1, FANCC, HIVEP1, DDHD1, ALG8, RAD51B, CNOT10, RABL6, HSP90AB1,
XRCC5, MAP7D3, CALN1, LAPTM4B, TUBA1B, HERC4, RALGAPB, ACTR2, FKBP15, CTCFL, SERPINA2, MFN2, RPL36, ABHD2, ORC4, EIF2S3, EGLN1, ACER3, RNF38, RPL11, SCN9A, FERMT3, FDFT1, NPR2, COMMD10,
CTSC, FANCA, ZNF148, POLG2, AKR1B10, PPM1G, CRTC3, USP7, FLNA, TCP1, PRPF40A, MLEC, WARS1, NOP58, TOP2B, NMU, RPS4X, MBNL1, SYNJ2, TFCP2, TTC1, MAPK1, FAM178B, ANKRD11, KIAA0319L,
VIM, ELOVL5, CCNY, WDR45, NIPSNAP2, DNMT3B, KATNBL1, PRIM2, ESRRB, TRPM7, CCT3, SLC16A1, AIG1, EXO1, BCOR, KLF3, HIP1, ABL1, CSTPP1, RPL34, BAZ2A, VARS1, PTPN12, MARK3, SYNCRIP,
KIF2A, GLUL, RPS6, ZSWIM6, INTS7, TUBB, CAMSAP1, DCAF5, IPO7, STXBP5, AP1G1, ADAM10, RBL1, CALR, RLF, INTS4, SSR1, CDK13, RPS2, DHX36, ZNF106, KPNB1, UBXN7, COX8A, NSMCE2,
CCSER2, PLCB1, TPM4, NDUFAF2, SLC39A6, LMNB1, CNTNAP2, LPIN1, ARFIP1, ACADM, CAP1, ANP32B, ACLY, EIF2B3, MTCH2, TAF1, DUS2, EMP3, CLTC, MRE11, GNB1, FNDC3B, ZBTB44, ABCB7, HSPA8,
SRPK1, MAN1A2, CRADD, MAPK8, ECE1, PRKDC, TNPO3, DOCK7, FOXN2, KRI1, RPL8, SLC1A5, BAZ1B, SLC6A8, DTNBP1, NALF1, UBE3D, SMC3, BAZ1A, KDM4C, KIF1B, KRT8, SERPINB6, MTMR2, SUPT3H,
FYB1, SKA2, GABRG3, ZFAND3, FAR1, CANT1, YWHAZ, AKAP11, YWHAB, CAPZA2, DCAKD, SMYD3, COASY, QRICH1, FKBP5, DCAF10, OLA1, RHBDD2, EPRS1, RSF1, GPC5, SSB, NCAPD2, PSMB1, EFR3A,
ROCK2, PPP1R9B, RAB11FIP1, FANCD2, MECP2, KHDRBS1, PACS1, PTPN2, IMMP2L, EIF1AX, NSD2, REPS1, TMEM209, SACK1H, LIMS1, DHCR24, UPF2, ECM1, ERC1, HMGA1, PPA1, TNRC18, YEATS2
